# CRCGN009_HEPG2_24H:G09

Organism: Homo sapiens
Source: Harmonizome dataset Carcinogenome Chemical Perturbation Carcinogenicity Signatures
Set type: small molecule perturbation
Association: gene-small molecule perturbation associations by differential expression of gene following small molecule perturbation
Measurement: gene expression by L1000 assay

9-ethyl-9h-carbazol-3-amine hydrochloride 10.0 um perturbation at 24 h in HEPG2 (Carcinogenome)

Increased expression (29):
CIAO3, MYLK, LCN2, UBQLN2, STIMATE, EPHB2, CCNF, NOTCH1, IKBKE, PEX11A, ABHD6, C2CD2, NOSIP, PLSCR1, NUDT9, EAPP, TIMM22, DIPK1A, P4HTM, VAT1, FHIT, RPS6KA1, MTERF3, INPP4B, CNPY3,
FPGS, ADAM10, GNA15, CYCS

Decreased expression (30):
- IARS2 (isoleucyl-tRNA synthetase 2, mitochondrial)
- PCNA (proliferating cell nuclear antigen)
- ZNF586 (zinc finger protein 586)
- CASP7 (caspase 7)
- DNM1L (dynamin 1L)
- GOLT1B (golgi transport 1B)
- OXA1L (OXA1L mitochondrial inner membrane insertase)
- TLR4 (toll like receptor 4)
- DSG2 (desmoglein 2)
- SLC7A5 (solute carrier family 7 member 5)
- PKIG (cAMP-dependent protein kinase inhibitor gamma)
- CAB39 (calcium binding protein 39)
- NVL (nuclear VCP like)
- HERPUD1 (homocysteine inducible ER protein with ubiquitin like domain 1)
- TRIB3 (tribbles pseudokinase 3)
- TCERG1 (transcription elongation regulator 1)
- PEG10 (paternally expressed 10)
- RNF167 (ring finger protein 167)
- PRPF4 (pre-mRNA splicing tri-snRNP complex factor PRPF4)
- TM9SF2 (transmembrane 9 superfamily member 2)
- GNAS (GNAS complex locus)
- ST6GALNAC2 (ST6 N-acetylgalactosaminide alpha-2,6-sialyltransferase 2)
- DEGS1 (delta 4-desaturase, sphingolipid 1)
- LDHD (lactate dehydrogenase D)
- CD58 (CD58 molecule)
- MNT (MAX network transcriptional repressor)
- MCF2L (MCF.2 cell line derived transforming sequence like)
- PPFIBP2 (PPFIB scaffold protein 2)
- PYCARD (PYD and CARD domain containing)
- ZNF134 (zinc finger protein 134)
